Set: CREB3L2
Species: Homo sapiens
Database: Harmonizome dataset LINCS L1000 CMAP CRISPR Knockout Consensus Signatures
Description: cAMP responsive element binding protein 3-like 2. This gene encodes a member of the oasis bZIP transcription factor family. Members of this family can dimerize but form homodimers only. The encoded protein is a transcriptional activator. Translocations between this gene on chromosome 7 and the gene fused in sarcoma on chromosome 16 can be found in some tumors. Multiple transcript variants encoding different isoforms have been found for this gene. [provided by RefSeq, Dec 2011] (NCBI Entrez Gene Database, 64764)
Link: https://ncbi.nlm.nih.gov/gene/64764
Set type: gene perturbation
Association: gene-gene associations by differential expression of gene A following perturbation of gene B
Measurement: gene expression by L1000 assay

Increased expression (249):
LSM5, CXCL14, FABP5, IFI27, TM4SF1, DNAJA3, ADIRF, FRZB, HOPX, ADO, NPY1R, S100A10, GJA1, KRT19, IFI6, CEACAM6, NFATC3, CPE, NPIPB3, RNASE1, CYTL1, HBB, DKK1, HSD17B2, TXN,
LPAR1, ABCA8, PHLDA1, BMP4, TACSTD2, TSPAN7, FABP4, AQP1, AHR, TSPO, CLEC3B, RNF128, RTN2, ATP8B1, MAF, PTGER4, RALB, PFDN4, MT1E, CLIC5, AGTR1, CFD, SPINK2, COL3A1, JPT1,
EGR2, SPARCL1, SNRPG, PLK2, GPM6B, FKBP1B, ARHGAP29, ACTA2, TSPAN8, CKS2, GUSBP3, HIGD1A, STAB1, LGALS1, PCLAF, TENT5A, SLC2A10, PTGS2, TFPI, S100P, TAGLN, LUM, HK2, POSTN, COX7A2,
PGAM1, RHOBTB3, GALNT3, ZBTB20, ACKR3, FXYD3, TCIM, CCNG2, NDUFB3, LMO2, ECM1, ANXA5, COL5A2, PPA1, SERPINA1, CRYZ, ELOB, SPINK1, ANOS1, PAN2, DCN, CPA3, PTPRN2, IL17RB, PRSS3,
SLC4A4, GNAS, PSMA7, ALOX5, HPGD, SPATS2L, SEMA6A, METRN, ECM2, FCGBP, ASPA, ARL6IP1, SERPINI1, CA2, RAMP1, TIMM8B, RPS27L, CTSH, LDB2, MPZL2, CEACAM5, SLC6A14, PRDX2, IL1RN, ZNF160,
HSPB8, CD69, BAMBI, GPX2, COLEC12, METTL5, VPS28, AQP3, KCNE4, FMOD, MXRA5, TBCA, RPL26L1, ID2, MYO1B, SCAF4, CSTB, CRYAB, FN1, ELOC, TBX3, ITPRID2, SNAI2, ATP1A2, FEZ2,
MT1F, KRT10, LXN, CFI, ADGRL4, CEACAM1, DHRS2, CDH1, NEAT1, FSTL1, ZG16, CLEC2B, NDUFAB1, CHN2, COL14A1, CYB5A, MB, GSTM3, PCDH17, DNASE1L3, COX7B, HPRT1, AGT, CAPN3, S100A14,
COG7, COX17, HGF, ATP5F1E, COX5A, PIGP, NOTCH2NLA, SLC20A1, EMP1, CCND2, PPL, H2AC6, SOX9, ARID4A, TPPP3, MOB4, HSPA6, RALGPS2, SMPDL3A, FAM162A, PHC3, GGCT, ATP5MG, TNNT1, ADRA2A,
HSPA1A, EGFL6, ATG3, SSBP1, ADAM8, TFDP1, RGCC, SLC15A2, ABCD3, DPM1, RNF125, TSPAN13, PCSK5, HPGDS, MGP, ITM2A, SAT1, FRMD4B, IER5, ATP5PF, CRIP2, HINT1, RGS4, ANXA2P2, BEX1,
CDH5, SGK1, GGH, LAMTOR3, NDUFB1, CASP2, STX3, TPRKB, NTRK2, SEMA5A, DAB2, MRPS30, BEX4, TPD52, DMAC2L, CST6, MAP4K4, SLC35F2, AQP4, RET, PCSK6, CAPZA2, DUSP5, OLFML3

Decreased expression (250):
IL7R, HSPB1, POU2AF1, SRC, CTSZ, TNFAIP3, WASHC4, DHRS3, CSGALNACT1, FABP6, EREG, LCN2, ALDH2, CA12, PMM2, STAT3, NVL, ATP6V1D, BLNK, CXCL9, CNPY3, MZB1, ZHX2, PRKCA, RAG1,
FBXO11, VLDLR, SLC5A6, CKAP4, CIAO3, S100A12, SOCS2, PIM1, SIRT3, DHTKD1, ENO2, CD81, TNFAIP8, RHOB, CHKB, DDR2, RRBP1, GNPTAB, NR3C1, FAM13A, KLF7, TNS1, RETREG1, TLN1, FPGS,
AKT3, ALCAM, SFRP1, LTA4H, YARS1, KLK11, YPEL5, CD38, LAMB3, SYNM, CYP1B1, TFAP2C, SLC3A1, PAEP, DEPP1, NUMA1, PER1, CD27, SDC1, GTPBP1, ERP29, COL9A2, TRIB3, ADGRE1, COL4A6,
MLXIP, SEMA3C, CXCL5, HNRNPA0, ACTN1, BRD4, GLG1, MYB, S100A8, EPS8L2, PLAUR, EPN2, ZNF91, MAGEA12, WDR45, YBX3, DEGS1, TNIP1, TPM2, CD2, SMARCD2, NUCKS1, USP11, GALNT14, ISG20,
RFC2, GRINA, TMED9, FLOT2, DNTT, CDC34, RPS4Y1, IKZF1, RIC8A, PXDN, TACC2, FBN2, SINHCAF, MAGEA4, HOXC10, FTSJ3, BPGM, PNMA8A, PHB2, RCAN1, KRT81, TMCC2, DRAM1, SVIL, AGO3,
RELA, WNK1, FOXG1, SND1, CD8A, NUCB1, MAGEA3, F12, GFPT2, TNFRSF17, HNRNPUL1, TAF15, NINL, TBC1D16, ZNF395, RERE, ACSL1, ABCF1, FCN1, DENND2B, LBH, USP47, PLAAT1, RRS1, CLSTN1,
HDLBP, DIPK1A, WDTC1, FXYD5, VPS51, TGM2, STAT4, GAB2, KCNN4, VTCN1, FUT1, CRYM, PDZD2, STC1, ARHGEF10, SLC38A1, WDR13, ARMCX2, PRPF8, SHTN1, INPP5A, MRPS2, LTB, ITGA3, DCAF10,
UCP2, GEM, JPT2, MYO1C, ARFIP2, VPREB3, ZBTB38, KRT15, APMAP, FASN, CD9, BCR, GPR88, INSR, OS9, BCL7A, CLCA2, ARHGEF4, SCGB1A1, MYO5C, CD74, TWF2, KRAS, LONP1, SH3TC1,
ANKRD11, GSDME, GZMK, ACP2, JMJD6, TNFRSF1A, CD79A, CD151, PAX5, NARF, PPM1G, SRD5A1, ULK1, SIX3, CCL5, IL27RA, MAPKAPK3, SCMH1, CNPPD1, CTSS, NDUFA9, XPO7, RBPMS, PDZK1IP1, RAB13,
NCAPD2, PLIN3, GBA1LP, MVP, PAPPA, LTBP2, NRTN, KCNMB1, ME3, DPYD, IGFBP1, ATRN, RBM3, IGLL1, VEGFC, CARS1, NQO1, PYGB, S100A7, TXNL4B, PSMC3, LRRC23, MCF2L, IL7, PTGES
